Organism: Homo sapiens
Source: Enrichr library RNAseq Automatic GEO Signatures Human
Set type: genes differentially expressed between conditions of a GEO RNA-seq study

Up-regulated or higher (249):
ABR, AC090094.1, AC096949.1, AC243587.1, ACAT2, ACSL5, ADAMTS9, AF011889.5, AFP, AL109923.1, ALDH1A2, ANKHD1-EIF4EBP3, ANKRD52, APOL6, ARNT2, ATG4A, B3GNT7, BACE2, BCAR3, BCL3, BIRC3, BZW1P2, C11orf96, C1R, C1S,
C3, CARD6, CCL2, CCL20, CCR1, CD83, CDC42EP2, CDC42SE1, CEBPD, CFB, CFH, CFI, CGNL1, CH17-5A7.1, CHI3L2, CHST15, CLUHP3, CNTNAP1, COL16A1, COL22A1, COL3A1, COLEC12, COXFA4L3, CP, CRIM1,
CSF1, CSF3, CTD-2331H12.8, CTSE, CX3CL1, CXCL1, CXCL16, CXCL2, CXCL3, CXCL5, CXCL6, CXCL8, CYTH1, DDX5, DNAH5, DNAJA1, DNAJC12, EDA2R, EFNA1, EHF, EIF4G3, ELF3, ESRRB, ETS1, FAM20A,
FAM3C2P, FDPS, FLT1, FN1, FTH1, G0S2, GABBR1, GBP2, GFRA1, GPATCH4, GPX2, GS1-114I9.3, GSDMB, H3P6, HGD, HILPDA, HIVEP2, HLA-B, HMCN1, HMGN2P5, HOXD10, HP, ICAM1, ICOSLG, IER3,
IFITM1, IFNAR2, IFNGR1, IFNGR2, IGFBP3, IGFN1, IKBKE, IL32, IL4R, IRAK2, IRF1, ITGB1P1, ITGB6, JAKMIP2, KCTD11, KIF26B, KIF2A, KLHL5, LAMC2, LIF, LOXL2, LRG1, LRP4, LTB, MANF,
MAP3K8, MAST2, MICAL2, MMP7, MT-CO2, MTHFD1L, MUC1, MUC13, MXRA5, NCOA7, NEURL3, NFE2L3, NFKB1, NFKB2, NFKBIA, NFKBIE, NFKBIZ, NPIPA5, NPIPB3, NR3C2, NSFP1, OLR1, OPTN, OR2I1, OSMR,
PARP14, PARP8, PCDHA14, PIM2, PLA2G2A, PLAU, PLCB4, PLIN2, PLSCR1, PRPF3, PRRT2, PRSS2, PSTPIP2, RASGRP1, RASSF4, RBM6, RELB, RFX5, RGL1, RND1, RNF213, ROBO1, RP1-130H16.18, RP11-231C18.3, RP11-432B6.3,
RP11-449H3.3, RP11-641D5.1, RP11-673C5.1, RPL36AL, RPL41, RPS24, RPS27, RRAD, S1PR3, SAA1, SAMD4A, SAT1, SCG2, SDC4, SERPINA3, SERPINE2, SETD5, SFRP1, SGPP2, SH3PXD2A, SIPA1L2, SLC22A23, SLC25A37, SLC2A3P1, SLC2A6,
SLC34A2, SLC6A14, SMARCC2, SNW1, SOCS3, SOD2, SPCS2P4, SPRY4, SPTLC1P1, SQSTM1, SRP9P1, SRRM2, ST20-MTHFS, ST3GAL1, STAT3, SVIL, SYNPO, TAP1, TAP2, TAPBP, TBX4, TCIM, TENM3, TGM2, THBS1,
TMPRSS2, TNFAIP2, TNFAIP3, TNFRSF11B, TNFRSF9, TNIP1, TP53, TRAF3, TRIM22, TRIP10, TTLL3, UBD, VCAM1, VEGFA, VMP1, WIPI1, WWC3, XCR1, ZBTB7A, ZC3H12A, ZFP36, ZNF337, ZNF641, ZRSR2P1

Down-regulated or lower (250):
CPNE3, NEK7, KLHL28, SESN3, ZDHHC20, EIF1AX, GLS, MAN1A1, PPP1R2, EGLN1, LANCL1, SLC30A7, FAM199X, TFF3, TMEM123, IER3IP1, UBE2Q2, TMEM167A, TRUB1, SMIM14, BMI1, TMEM263, CTD-2021K4.1, RNF11, IPMK,
GNG10, TBL1XR1, SPTSSA, TMEM135, RTL10, FAR1, DEK, DNAJC25-GNG10, PARD6B, RAB27B, ZBTB41, OR2C3, FMR1, AGL, DIPK2A, TMEM14A, STK26, SPCS3, TMEM106B, ZNF770, NUDT4, RAB2A, CRYZ, GNB4, LMBRD2,
DCK, SLC12A2, PCMTD1, RO60, NPTX1, LRRC58, NDUFB6, RAMAC, ZBTB10, TMEM126B, TPD52, GULP1, RNF138, PCLAF, TMED7, TGFBR1, PTAR1, TMEM65, BCAT1, PPP1R3B, SRSF11, AP3S1, TIA1, FAM3C, TBX1,
HINT3, DENND1B, ANP32E, SH3BGRL, ANKRD46, ALG10B, DCUN1D1, PERP, TMX1, MTMR6, LSM5, GCSH, CGA, CAPZA2, ARF6, OSBPL8, ABHD17B, TLCD4, CHIC1, GET1, CXADR, MTSS1, SGO2, SMAD5, CXXC4,
VPS26A, ETNK1, TRIQK, ARL5A, PYURF, GPM6A, MOB1B, PLPPR1, PAWR, SVIP, DR1, CRLS1, STYX, TMEM41B, RAB18, NAB1, C5orf24, ENPP4, BROX, LYPLA1, SELENOP, DESI2, SDHD, SAMTOR, SEC61G,
MIS18A, COMMD8, PPP1CB, UBE2D1, TWSG1, CPM, ECT2, SYPL1, NDUFC1, RFX3, UBL3, MACIR, NUDT21, CDK1, PYGO1, CPSF6, GPR160, GOLT1B, RCN2, PI4K2B, CREG1, SPOPL, SCAMP1, SLC25A46, FSD1L,
ZNRF2, MDFIC, AQP3, TMED5, GCA, H3-3A, ZRANB2, SELENOT, CNIH1, RTKN2, ANOS1, GOLM2, PHIP, C5orf15, SPRED1, UBE2W, CCNC, FZD3, SRP9, SREK1IP1, PGRMC2, RIDA, MAD2L1, HMGB1P5, BET1,
MINDY2, TMEM170B, NDUFA5, YAF2, STARD4, TRIM2, CD164, DCPH1, PRDX3, WDR91, IMPA1, AP1S2, ZC2HC1A, SMIM15, RP11-958N24.2, MZT1, RBM7, CASD1, SUSD4, BMP3, LIN7C, GMFB, AC138969.4, TSPAN2, ZDHHC17,
TMEM64, G2E3, CCDC126, BORCS7, C18orf54, SCAI, RAB33B, ELMOD2, FBXL3, DPY19L4, RNF217, RBM27, C1D, ARL6IP1, TRIM59, TSPAN13, SLC30A1, FCHO2, NDFIP2, SHISA2, PGAP1, CCNG1, SNRPE, YIPF4, CARNMT1,
SOCS4, GGH, SCOC, ASPH, MTHFS, ACTR6, ATP6AP2, LRRC40, TMEM47, C21orf91, DCP2, SPAST, LOX, DNAJB14, GNA13, ZDHHC21, MPZL2, RWDD1, SERP1, ARL5B, GMCL1, SOWAHC, COX11, DEPDC1B, PCGF6

Gene list: Lead Drug Candidates Covid-19 GSE148697 1
Study: GSE148697
